Organism: Homo sapiens
Source: Enrichr library LINCS L1000 Chem Pert Consensus Sigs
Set type: genes differentially expressed after treatment with a drug or compound
Resource: https://maayanlab.cloud/sigcom-lincs/#/Download

Up-regulated or higher (248):
ACO2, ACP5, ACTC1, ADAM10, ADCY9, ADIRF, AGR2, ALOX5AP, ANOS1, ANXA3, ARHGDIB, ARHGEF7, ATAD2, ATG3, AUTS2, AZGP1, BIK, BLNK, CA2, CADPS2, CALB2, CAMK2N1, CANT1, CAPG, CCL5,
CCN2, CCNA2, CCNF, CCNG2, CD9, CD93, CDC20, CDC42BPB, CDC42EP4, CDS1, CELSR1, CENPU, CEP55, CHPT1, CHST15, CITED2, CKB, CKM, CLEC11A, CLIC3, COBL, CRIP1, CRIP2, CRISP3, CRYBG1,
CTNND1, CXCL10, CXCL11, CXCL9, DES, DNAJA3, DNMT1, DOCK9, DPP4, DTL, DTX4, EDEM1, EFHD1, EHF, EIF1AY, ELANE, ENG, EPS8L1, EXPH5, EZR, FAM107A, FAM111A, FANCG, FBP1, FBXL5,
FLNB, FRY, FXYD3, GALC, GALNT3, GALNT7, GATM, GINS1, GJA1, GRAMD4, GREB1, HBD, HHEX, HMGB2, HMGXB4, HOPX, HOXB2, HSD11B1, ID2, ID3, ID4, IL32, IMPA2, IRF8, ITGA6,
ITPRID2, JAK2, JCHAIN, JUP, KANK1, KAZN, KDM5D, KIF20A, KLK10, KLK11, KLK8, KRT18, LAMP1, LAMP5, LAPTM5, LAT2, LCP1, LMNB1, LMNB2, LMO4, LYZ, MACF1, MALL, MAP3K5, MAP7,
MAPK1IP1L, MARCKSL1, MB, MCM2, MCM5, MCM6, MLPH, MME, MMP11, MNDA, MS4A3, MSL2, MSLN, MSMB, MTMR11, MYB, MYL1, MYO5C, MYOF, MYRF, MZB1, NEBL, NEFH, NEK7, NID2,
NKG7, NKX3-1, NLRP2, NMI, NUDT4, NUP85, NUSAP1, PAQR4, PBX1, PCLAF, PCNA, PDGFC, PDLIM3, PDZK1, PDZK1IP1, PEX6, PKP2, PLA2G7, PLAAT3, PLBD1, PLXNB2, PLXND1, PODXL, POLE2, PPP1R13B,
PPP3CA, PRC1, PSMB9, PSMD5, PTPRE, PYCARD, RAB11FIP1, RAB25, RAD51C, RAP1GAP2, RASIP1, RASSF2, RBP1, RCOR1, REEP5, RFTN1, RGCC, RHOB, RHOH, RIN2, RNF130, RPS4Y1, RPS6KA2, RRM2, S100A12,
S100A4, S100A8, S100P, SEC14L1, SERPINB9, SIAH2, SLC30A1, SLC4A4, SNRK, SOCS2, SORD, SORL1, SOX9, SPINT2, STAR, STIMATE, STK38, STMN1, SULT2B1, SUPV3L1, SVIL, TACSTD2, TAP1, TARP, TCF21,
TCF4, TFF3, TGM1, TJP2, TM9SF3, TMPO, TMPRSS3, TNFSF10, TNNT1, TPM2, TPM4, TSPAN8, TTN, TUBGCP3, TYMP, TYMS, VAMP8, WASHC4, WNT5A, YAP1, YWHAH, ZNF185, ZWINT

Down-regulated or lower (245):
CLEC3B, MMD, ALB, ZEB2, TLR4, HOXD1, MLF1, THBS2, PCOLCE2, TREM1, SEMA5A, ADORA2B, DNAJC6, GRIA2, PTGFR, MAFB, FNTA, EFNB3, DKK1, CFI, BTG3, SLC26A3, PHOX2B, FCGBP, ANK2,
FAM162A, DPYSL4, OSMR, AKR1C3, FYB1, RPN2, CES1, INSM1, FGG, ABHD14A, TMEM255A, UCHL1, SEC11A, TAC1, FHL1, ABCB1, MMP3, BPIFA1, ASPH, DDIT4, CDH19, ADD3, NCKAP1, GOLGA8A, PGAM1,
LYPD1, PCSK1, CXCL14, ATP6V0E2, SV2C, SQSTM1, CCL20, IFRD1, PLPPR4, CHI3L1, AKR1C2, ATF3, SERPIND1, TMEFF1, TF, GNAS, TIMP3, CDH2, CX3CR1, FBXO11, CDO1, BRD2, SUSD5, PPOX, PTN,
MEOX1, PARL, BEX3, PLAAT1, S100B, LGMN, TATDN2, MARCKS, ADGRL3, CXCL12, ITGBL1, CADM1, KYNU, GGH, RELN, PABPC3, HAMP, ME1, ABCC3, EIF4EBP1, MEOX2, TNC, LBP, TUBB2B, IL13RA2,
PPA1, PEG10, MOXD1, TOX, SCRG1, FABP7, TEX10, TSPAN6, PFN2, ARHGEF40, ASNS, MTHFD2, SELENOP, AKR1B1, S100A10, PRG4, HMOX1, AHCY, RPL36, ZNF423, ACKR1, CRABP1, PCOLCE, CDKN1A, EMX2,
MSX1, AKR1B10, CDHR1, TWIST1, INHBE, KRT20, EPS8, SCG5, FOXG1, TCEAL9, TXNRD1, NFASC, CHGB, GAA, SMARCA1, CPNE1, EDIL3, CYP1A1, AKR1C1, DEFA5, CD59, HEY1, GPC3, DDIT3, ERGIC3,
TMEM100, DUSP2, MFAP5, RIPOR2, CEMIP, KRT81, APOB, C3AR1, PLOD2, GAP43, EDN3, RGS20, FXR1, LAPTM4B, MAB21L1, KIF3B, NTRK2, L1CAM, TIMP4, CP, SSPN, MAL, ARMCX6, TYRP1, PTHLH,
ATP2B1, UCP2, PSMA7, ATP5F1E, ASS1, EIF3H, PRAME, AHSG, NRCAM, EIF5B, LGI1, SCG3, PLP1, CHRNA3, CHRDL1, S100A2, SGCE, MCOLN1, LRRN3, SCG2, PHF20, ADAMTS5, CR2, DNAJB1, YBX1,
ROBO1, FGB, NAP1L3, SLIT2, ZIC1, ENAH, STMN2, TXNDC9, GEM, PNMA2, SPINK1, IL6R, CYP1B1, CXADR, FABP1, UQCRB, PLTP, MX2, LYVE1, ZFHX4, IL6, ADH1B, POPDC3, DYNC2LI1, HSPA6,
BCAT1, BEX1, C4BPA, SLCO2B1, MAB21L2, EIF3E, GNG11, PDGFD, GPM6B, AP1S2, RBP4, DNAJC12, DCX, ZNF91, PHACTR1, NCAM1, ITIH5, GAPDH, APOH, PROS1

Gene set: SA-103150
